Organism: Homo sapiens
Source: Enrichr library LINCS L1000 Chem Pert
Set type: genes differentially expressed after treatment with a drug or compound
Resource: https://clue.io/

Up-regulated or higher (44):
- ACAT2 (acetyl-CoA acetyltransferase 2)
- ADK (adenosine kinase)
- ARHGAP19 (Rho GTPase activating protein 19)
- ARHGAP22 (Rho GTPase activating protein 22)
- ARHGAP33 (Rho GTPase activating protein 33)
- ARID1A (AT-rich interaction domain 1A)
- ATP6V0A2 (ATPase H+ transporting V0 subunit a2)
- BAIAP2 (BAR/IMD domain containing adaptor protein 2)
- CA5BP1 (carbonic anhydrase 5B pseudogene 1)
- CAPN6 (calpain 6)
- CD44 (CD44 molecule (IN blood group))
- CDKN2A (cyclin dependent kinase inhibitor 2A)
- CLCN7 (Cl-/H+ antiporter 7)
- COPZ2 (coat protein complex I subunit zeta 2)
- CTTN (cortactin)
- CYP2R1 (cytochrome P450 family 2 subfamily R member 1)
- DLGAP1 (DLG associated protein 1)
- DSG2 (desmoglein 2)
- DYNLL1 (dynein light chain LC8-type 1)
- EPS8 (EGFR pathway substrate 8, signaling adaptor)
- HAB1
- INPP1 (inositol polyphosphate-1-phosphatase)
- ITGB1BP1 (integrin subunit beta 1 binding protein 1)
- ITIH3 (inter-alpha-trypsin inhibitor heavy chain 3)
- LIMK2 (LIM domain kinase 2)
- LMX1B (LIM homeobox transcription factor 1 beta)
- MELK (maternal embryonic leucine zipper kinase)
- NPBWR2 (neuropeptides B and W receptor 2)
- NPHS1 (NPHS1 adhesion molecule, nephrin)
- NPHS2 (NPHS2 stomatin family member, podocin)
- NR0B1 (nuclear receptor subfamily 0 group B member 1)
- OGFOD1 (2-oxoglutarate and iron dependent oxygenase domain containing 1)
- PIK3R3 (phosphoinositide-3-kinase regulatory subunit 3)
- PMP22 (peripheral myelin protein 22)
- PNKP (polynucleotide kinase 3'-phosphatase)
- SLC35A1 (solute carrier family 35 member A1)
- STUM (stum, mechanosensory transduction mediator homolog)
- TGFB3 (transforming growth factor beta 3)
- TGM2 (transglutaminase 2)
- THAP11 (THAP domain containing 11)
- TM4SF1 (transmembrane 4 L six family member 1)
- WNT7A (Wnt family member 7A)
- WSB2 (WD repeat and SOCS box containing 2)
- ZNF586 (zinc finger protein 586)

Down-regulated or lower (84):
- HLA-DMA (major histocompatibility complex, class II, DM alpha)
- MAPKAPK5-AS1 (MAPKAPK5 antisense RNA 1)
- BNC2 (basonuclin zinc finger protein 2)
- POLD4 (DNA polymerase delta 4, accessory subunit)
- CAPN10 (calpain 10)
- DENR (density regulated re-initiation and release factor)
- CEBPZ (CCAAT enhancer binding protein zeta)
- DCAF8 (DDB1 and CUL4 associated factor 8)
- B3GALT1 (beta-1,3-galactosyltransferase 1)
- ITCH (itchy E3 ubiquitin protein ligase)
- KAZN (kazrin, periplakin interacting protein)
- PLXNA1 (plexin A1)
- IFT81 (intraflagellar transport 81)
- SPAG1 (sperm associated antigen 1)
- APOC4 (apolipoprotein C4)
- EP300 (EP300 lysine acetyltransferase)
- ABHD6 (abhydrolase domain containing 6, acylglycerol lipase)
- TP53 (tumor protein p53)
- CBL (Cbl proto-oncogene)
- BAD (BCL2 associated agonist of cell death)
- BRCA2 (BRCA2 DNA repair associated)
- NUP133 (nucleoporin 133)
- POP4 (POP4 ribonuclease P/MRP subunit)
- KDR (kinase insert domain receptor)
- CD40 (CD40 molecule)
- CASKIN2 (CASK interacting protein 2)
- HEG1 (heart development protein with EGF like domains 1)
- CACFD1 (calcium channel flower domain containing 1)
- ADAMTS8 (ADAM metallopeptidase with thrombospondin type 1 motif 8)
- CD247 (CD247 molecule)
- KIR3DX1 (killer cell immunoglobulin like receptor, three Ig domains X1 (pseudogene))
- FOSL1 (FOS like 1, AP-1 transcription factor subunit)
- RAB21 (RAB21, member RAS oncogene family)
- ACVR1 (activin A receptor type 1)
- CLN3 (CLN3 lysosomal/endosomal transmembrane protein, battenin)
- ZNF821 (zinc finger protein 821)
- ATF5 (activating transcription factor 5)
- MSH6 (mutS homolog 6)
- FGA (fibrinogen alpha chain)
- LINC01565 (long independently transcribed non-coding RNA 1565)
- ACSF2 (acyl-CoA synthetase family member 2)
- KIF17 (kinesin family member 17)
- CDC27 (cell division cycle 27)
- ADIPOR2 (adiponectin receptor 2)
- CEP97 (centrosomal protein 97)
- CCKAR (cholecystokinin A receptor)
- EPRS1 (glutamyl-prolyl-tRNA synthetase 1)
- OXA1L (OXA1L mitochondrial inner membrane insertase)
- CACNA1I (calcium voltage-gated channel subunit alpha1 I)
- B3GNT3 (UDP-GlcNAc:betaGal beta-1,3-N-acetylglucosaminyltransferase 3)
- SYNGR3 (synaptogyrin 3)
- GM2A (ganglioside GM2 activator)
- BCR (BCR activator of RhoGEF and GTPase)
- PSMC6 (proteasome 26S subunit, ATPase 6)
- CRB1 (crumbs cell polarity complex component 1)
- CD81 (CD81 molecule)
- APEH (acylaminoacyl-peptide hydrolase)
- GATA1 (GATA binding protein 1)
- ASGR2 (asialoglycoprotein receptor 2)
- CADM4 (cell adhesion molecule 4)
- SHTN1 (shootin 1)
- CRBN (cereblon)
- KYAT3 (kynurenine aminotransferase 3)
- BTG3 (BTG anti-proliferation factor 3)
- FZD7 (frizzled class receptor 7)
- DPYSL4 (dihydropyrimidinase like 4)
- TMEM258 (transmembrane protein 258)
- ATOSB (atos homolog B)
- EMX1 (empty spiracles homeobox 1)
- STAT5B (signal transducer and activator of transcription 5B)
- AHR (aryl hydrocarbon receptor)
- USP14 (ubiquitin specific peptidase 14)
- GNG5 (G protein subunit gamma 5)
- GFAP (glial fibrillary acidic protein)
- TGFB1 (transforming growth factor beta 1)
- SSTR3 (somatostatin receptor 3)
- CDK1 (cyclin dependent kinase 1)
- ASCL1 (achaete-scute family bHLH transcription factor 1)
- NPM1 (nucleophosmin 1)
- BDH2 (3-hydroxybutyrate dehydrogenase 2)
- URI1 (URI1 prefoldin like chaperone)
- ANKRD12 (ankyrin repeat domain 12)
- PPP1R17 (protein phosphatase 1 regulatory subunit 17)
- TADA3 (transcriptional adaptor 3)

Set: CPC012 PHH 24H-s1030-10.0
